CPC003 HCC515 24H-pha 665752-10.0
Homo sapiens, Enrichr library LINCS L1000 Chem Pert

Set type: genes differentially expressed after treatment with a drug or compound
Resource: https://clue.io/

Up-regulated or higher (67):
- ACBD3 (acyl-CoA binding domain containing 3)
- ATP2B1 (ATPase plasma membrane Ca2+ transporting 1)
- EDA (ectodysplasin A)
- DLGAP4 (DLG associated protein 4)
- CAPRIN1 (cell cycle associated protein 1)
- CFAP45 (cilia and flagella associated protein 45)
- DTL (denticleless E3 ubiquitin protein ligase adapter)
- GRN (granulin precursor)
- CYP2C9 (cytochrome P450 family 2 subfamily C member 9)
- COL1A1 (collagen type I alpha 1 chain)
- FRS2 (fibroblast growth factor receptor substrate 2)
- HTR5A (5-hydroxytryptamine receptor 5A)
- CLTA (clathrin light chain A)
- CACYBP (calcyclin binding protein)
- CLCN7 (Cl-/H+ antiporter 7)
- GTF2H3 (general transcription factor IIH subunit 3)
- BIRC2 (baculoviral IAP repeat containing 2)
- ARHGAP28 (Rho GTPase activating protein 28)
- ABR (ABR activator of RhoGEF and GTPase)
- ABL1 (ABL proto-oncogene 1, non-receptor tyrosine kinase)
- MARS1 (methionyl-tRNA synthetase 1)
- EP400 (E1A binding protein p400)
- PLCE1 (phospholipase C epsilon 1)
- GMNN (geminin DNA replication inhibitor)
- MELK (maternal embryonic leucine zipper kinase)
- FLJ42627 (uncharacterized LOC645644)
- PTK2B (protein tyrosine kinase 2 beta)
- ZWILCH (zwilch kinetochore protein)
- GHR (growth hormone receptor)
- ACVR1 (activin A receptor type 1)
- PAX4 (paired box 4)
- ARHGAP22 (Rho GTPase activating protein 22)
- CRBN (cereblon)
- CDH3 (cadherin 3)
- HFE (homeostatic iron regulator)
- CDC20 (cell division cycle 20)
- DNAJC9 (DnaJ heat shock protein family (Hsp40) member C9)
- ARHGAP19 (Rho GTPase activating protein 19)
- CLCNKB (chloride voltage-gated channel Kb)
- HSPH1 (heat shock protein family H (Hsp110) member 1)
- NAXD (NAD(P)HX dehydratase)
- NOTCH1 (notch receptor 1)
- FBXO24 (F-box protein 24)
- ATAD2 (ATPase family AAA domain containing 2)
- ITGA2 (integrin subunit alpha 2)
- STK10 (serine/threonine kinase 10)
- TRIM13 (tripartite motif containing 13)
- DSG2 (desmoglein 2)
- ETV2 (ETS variant transcription factor 2)
- CR2 (complement C3d receptor 2)
- CBLL1 (Cbl proto-oncogene like 1)
- CBFA2T2 (CBFA2/RUNX1 partner transcriptional co-repressor 2)
- BIN3 (bridging integrator 3)
- CLDN18 (claudin 18)
- GNB5 (G protein subunit beta 5)
- CLPX (caseinolytic mitochondrial matrix peptidase chaperone subunit X)
- CACNA1D (calcium voltage-gated channel subunit alpha1 D)
- CA12 (carbonic anhydrase 12)
- CPD (carboxypeptidase D)
- DLGAP1 (DLG associated protein 1)
- ELP4 (elongator acetyltransferase complex subunit 4)
- CIZ1 (CDKN1A interacting zinc finger protein 1)
- BATF (basic leucine zipper ATF-like transcription factor)
- CHRDL1 (chordin like 1)
- POLD4 (DNA polymerase delta 4, accessory subunit)
- FZD9 (frizzled class receptor 9)
- CEP76 (centrosomal protein 76)

Down-regulated or lower (38):
ACSBG1, ADAMTS7, AMH, ARL3, BABAM2, CALU, CD47, CD84, CIAO3, CLSTN1, CMPK1, COL4A6, CPNE3, DAXX, EED, EPHB1, GATA3, GDI2, GPX7, IL1B, LSR, OR7C1, OXCT1, PAFAH1B3, PTPN1,
PTPN21, REEP4, RPN1, SATB1, SOX11, STAT5B, TENT5A, TIMM17B, WNT7A, ZSCAN12, ZSCAN16, ZYX, ZZEF1
